Organism: Homo sapiens
Source: Enrichr library LINCS L1000 Chem Pert
Set type: genes differentially expressed after treatment with a drug or compound
Resource: https://clue.io/

Up-regulated or higher (39):
EP400 MSH6 DSG2 STX1A CIZ1 CLPX PTGER4 IGFBP1 CNOT8 GNB5 CDK2 NOTCH1 JUN CFAP45 CNOT3 B9D2 SPP1 NAXD CA12 ITGB5 AAK1 ABL1 RRP8 LILRB3 CEP72
IFI44L SMG7-AS1 RBM15B C2CD5 ADH5 ARHGAP28 GRID2 CDHR1 ST18 ALOX5AP TCF12 BATF CHRDL1 CLTA

Down-regulated or lower (5):
- NPAT (nuclear protein, coactivator of histone transcription)
- CAPG (capping actin protein, gelsolin like)
- BICD1 (BICD cargo adaptor 1)
- FOXI1 (forkhead box I1)
- TPI1 (triosephosphate isomerase 1)

Set: CPC020 VCAP 6H-BRD-K46499837-10.0
